Organism: Homo sapiens
Source: Harmonizome dataset NIBR DRUG-seq U2OS MoA Box Gene Expression Profiles
Set type: drug perturbation
Association: gene-drug perturbation associations by differential expression of gene following drug perturbation
Measurement: gene expression by RNA-seq

Increased expression (15):
- GNG5 (G protein subunit gamma 5)
- MYL2 (myosin light chain 2)
- TRMT112 (tRNA methyltransferase activator subunit 11-2)
- CDC20 (cell division cycle 20)
- VIM (vimentin)
- RPL37A (ribosomal protein L37a)
- ALDH7A1 (aldehyde dehydrogenase 7 family member A1)
- MORN3 (MORN repeat containing 3)
- NDUFA11 (NADH:ubiquinone oxidoreductase subunit A11)
- TAGLN (transgelin)
- PTCD1 (pentatricopeptide repeat domain 1)
- FAU (FAU ubiquitin like and ribosomal protein S30 fusion)
- THOC6 (THO complex subunit 6)
- CCNE1 (cyclin E1)
- PRR20G (proline rich 20G)

Decreased expression (94):
DHRS2, PSMA5, CNPY2, SSR3, SLBP, AAGAB, EMC8, NOC2L, NDUFS4, CBX3, ESCO2, MOGAT1, DPH3, S100A13, PFKM, CRK, SON, SPATA2, ELFN1, DNAJC11, MXRA7, IMPA2, EIF5, DCXR, RBIS,
KIF4A, PPIL1, NONO, SPG21, ENSA, SNRPC, NDUFAB1, FTH1, ATXN2L, DHX9, NDUFA10, UQCC1, CHD1L, ERLIN1, CD40, NOL9, RAD54L, ZFR, STIP1, KIFC3, NSD2, XBP1, PIF1, TUSC1, CTSB,
MID1IP1, RPL12, KPTN, ATPAF2, USP9X, SMIM10L1, NDN, S100A10, UXT, NADSYN1, MAP1B, THAP7, PNPO, JTB, RPL37, LRR1, DYNC1H1, AHCY, FOXK1, MROH6, ZNF787, RPS4X, AP5Z1, PPY, SRSF6,
MRPL10, HPCAL1, ATP6V1G1, SEC61B, FOXK2, EMC4, SDHA, PTGES3, FLYWCH2, TP53, BCCIP, NFATC2IP, TSG101, HLA-C, ZFP36L1, TXNDC12, HLA-B, LIN9, YEATS2

Set: AA-89-HG56_0.01uM
Dose=0.01uM, Fluperlapine, Dopamine D2 Antagonists;5-HT2A Antagonists targeting DRD2, HTR2A (Novartis, 49381)
Link: https://pubchem.ncbi.nlm.nih.gov/compound/49381
